Organism: Homo sapiens
Source: Harmonizome dataset NIBR DRUG-seq U2OS MoA Box Gene Expression Profiles
Set type: drug perturbation
Association: gene-drug perturbation associations by differential expression of gene following drug perturbation
Measurement: gene expression by RNA-seq

Increased expression (28):
RPS18, TIMM8B, RPLP2, MYL6, RPS15, RPS21, RPL18A, RASSF6, KRT17, GPC1, RPS16, ATP5ME, ROMO1, MYL2, RPL37A, ELOB, ZNF90, RPS28, UQCR10, RPS14, PSMB8, RPS27, RPS29, S100A6, NME1,
COX8A, RNASEH2C, LMNA

Decreased expression (33):
ID1, CLPTM1L, TGM2, CAV1, DHRS2, ACTG1, TPM1, LTBP3, SMARCC1, ID3, METTL5, ATG14, PRKCH, TMEM87B, TMEM225B, HSPA1A, ALKBH1, MYEOV, SLC25A23, MT2A, BRD1, DUSP12, ACSS2, MTMR3, SNRNP27,
WWC2, EXOSC3, CCDC80, FSTL1, PLAC8, TNIK, SLC30A7, CGB3

Gene set: AB-06-KB32_10uM
Dose=10uM (Novartis)
